Gene list: GSE142210 11 V 8 PANOBINOSTAT HUMAN
Species: Homo sapiens
Database: Enrichr library RummaGEO DrugPerturbations 2025
Study: GSE142210
Set type: genes differentially expressed after treatment with a drug or compound
Resource: https://rummageo.com/

Up-regulated or higher (1383):
A4GALT AACS AAMDC AARS1 ABAT ABCA3 ABCD1 ABCD2 ABCF3 ABCG1 ABHD2 ABHD6 ABLIM1 ABLIM2 ABTB1 ABTB2 ABTB3 ACADSB ACBD7 ACKR1 ACO1 ACOT7 ACSL1 ACSL6 ACSS2
ACTG1 ADAM11 ADAMTS15 ADARB1 ADGRB2 ADGRG1 ADIPOR2 ADRA1B ADRB2 AFAP1 AFTPH AGFG2 AGPAT4 AGTPBP1 AHCYL1 AHCYL2 AIF1L AKAP12 AKAP8L AKT3 AKTIP ALAD ALAS1 ALDH1A1 ALDH2
ALDH4A1 ALG11 ALKBH5 ALS2 AMIGO1 AMPH ANG ANKEF1 ANKH ANKRD42 ANKS6 ANKZF1 ANXA5 AP1S3 AP2A1 AP3M2 APBA1 APBB1 APEH APLP2 AQP3 ARC ARFGEF3 ARHGAP26 ARHGAP9
ARHGEF10 ARHGEF26 ARHGEF4 ARID5A ARK2N ARL15 ARL4C ARL4D ARMH4 ARRB1 ARRB2 ARRDC4 ARVCF ASAP3 ASB6 ASCC2 ASMTL ASNS ASPHD2 ASPNAT ASRGL1 ASS1 ATCAY ATF3 ATF4
ATG101 ATG2A ATG2B ATG4A ATOSA ATOSB ATP13A2 ATP1A3 ATP1B2 ATP2A2 ATP2B4 ATP6V0A1 ATP6V1B2 ATP7B ATP8A1 ATRN AZIN2 BAG1 BAIAP2 BAIAP3 BBS7 BBS9 BCAS3 BCL2L11 BCL6
BEND7 BET1L BMAL1 BMERB1 BMP6 BMP7 BMP8B BUB1B-PAK6 C11orf87 C19orf47 C1orf198 C1orf50 C20orf96 C2CD2L C3orf52 C5AR1 C7orf57 C9orf85 CA13 CABP7 CACNA1G CACNG7 CADM4 CALB2 CALCA
CALCOCO1 CALM1 CALR CALY CAMK2G CAMK2N2 CAMSAP1 CAPN11 CAPN5 CARMIL1 CARMIL2 CARS1 CASP9 CASTOR2 CASZ1 CBL CCDC112 CCDC177 CCDC47 CCDC69 CCDC85A CCDC85C CCKBR CCN2 CCND2
CCND3 CCNI CCNYL1 CCS CCSER2 CD274 CD81 CDC37 CDIPT CDK2AP2 CDK5R2 CDKL5 CDKN1C CDKN2B CDKN2D CDON CDPF1 CDR2 CDYL2 CEBPA CEMIP2 CEND1 CEP104 CEP131 CERS4
CERS6 CES1 CFAP263 CGN CGNL1 CGREF1 CHAC1 CHCHD7 CHEK2 CHIC2 CHORDC1 CHRFAM7A CHRM4 CHST1 CHST11 CHST2 CHST8 CKB CLASP1 CLBA1 CLCN4 CLEC16A CLEC2D CLMN CLN8
CLPTM1 CLTB CLTCL1 CLU CNNM2 CNNM3 CNNM4 COL2A1 COPA COQ8A CORIN CORO1A CORO2A COTL1 CPM CPNE4 CPVL CRAT CRELD2 CRHR1 CRIP2 CRISPLD2 CRLF1 CRY1 CRY2
CRYBG2 CRYL1 CSNK2A2 CSRNP1 CSRNP2 CSRNP3 CSRP1 CTC1 CTNS CTR9 CTTNBP2NL CXXC1 CYB5R1 CYFIP2 CYLD CYP1A1 CYP2R1 CYP2U1 CYP39A1 CYP4F22 CYRIA CYS1 CYSTM1 CYTH1 CYTH3
DAAM1 DACT3 DAGLB DBNDD1 DCUN1D2 DCUN1D3 DCXR DDIT3 DEDD2 DENND2C DENND4A DEPTOR DGKA DGKQ DHDDS DHRS2 DIP2B DIRAS1 DISP2 DISP3 DKK3 DLGAP3 DMBT1 DMBX1 DMXL1
DNAAF3 DNAI3 DNAJB1 DNAJB6 DNAJC1 DNAJC5 DNAJC6 DNAL4 DNER DNM1 DNM1L DNPEP DOCK4 DOP1B DPF1 DRD2 DSPP DTNA DTNB DTX2 DUSP12 DUSP14 DUSP5 DUSP6 DYNC1I1
DYNLL2 DYRK3 EAF1 EDA EEF1D EEF2 EEFSEC EEIG1 EEIG2 EFEMP1 EFHD1 EFNA3 EFNB2 EFR3B EGFL7 EHD1 EHD3 EHD4 EIF2AK3 EIF3C EIF4A3 EIF4E3 EIF4EBP2 ELAPOR2 ELMO2
ELOF1 ELOVL4 EML6 EMP1 ENDOD1 ENO2 ENPP2 EPAS1 EPB41 EPB41L4B EPB41L5 EPG5 EPHA7 EPHB3 EPOP EPS15L1 ERBB3 ERN1 ERP44 ERRFI1 ESYT3 ETNK2 ETNPPL ETS2 ETV3
ETV4 ETV5 EVI5L EXOC6B EXT1 EYA2 EZR F11R F2RL1 FAM107B FAM110B FAM110C FAM117A FAM120AOS FAM131B FAM167A FAM171A2 FAM219A FAM220A FAM222A FAM234B FAM241B FAM53C FANK1 FARP2
FBH1 FBLN5 FBN2 FBXL7 FBXO16 FBXO25 FBXO31 FBXO33 FBXO42 FBXO9 FCHO1 FGD4 FHIP1A FKBP1B FKBP5 FLT1 FLVCR2 FNBP1 FNBP1L FOS FOSB FOXN3 FOXO1 FOXO4 FOXO6
FRMD5 FRMPD1 FRYL FSCN1 FTH1 FXR2 FXYD6-FXYD2 FYN FYRD1 FZD8 GAB2 GABARAPL1 GABRA3 GADD45A GALNT10 GALNT12 GALT GAN GAREM1 GARS1 GATA2 GATA4 GCC1 GCDH GCGR
GCH1 GDE1 GDF11 GDF15 GDI1 GDPD5 GFOD1 GFPT2 GGA2 GID4 GIPC1 GKAP1 GM2A GMDS GMNC GMNN GMPR GNAI2 GNAZ GNS GOLT1A GOSR2 GPAT4 GPATCH11 GPHN
GPR155 GPR162 GPR4 GPR65 GPRC5A GPRIN1 GPS2 GPT2 GPX3 GRAMD1B GRAMD1C GRB10 GRB2 GRHL1 GRK5 GSK3B GSN GTF2B GZF1 H1-0 H1-10 HABP4 HADHA HADHB HAGH
HAND1 HAP1 HAPSTR1 HBEGF HDAC11 HDHD3 HDLBP HEATR5A HEBP1 HECTD3 HERC1 HERC5 HERPUD1 HES2 HES7 HID1 HINFP HIP1R HLA-E HMOX1 HMOX2 HPCAL1 HPCAL4 HPSE HSP90AA1
HSP90AB1 HSP90B1 HSPA12A HSPA1A HSPA1B HSPA4L HSPA5 HSPA6 HSPA8 HSPB8 HSPH1 HTATSF1 HTR1D HTRA1 HYKK HYOU1 IER3 IER5 IFRD1 IGF2R IGFBP2 IGSF8 IGSF9B IL10RA IL17F
IL17RD IL18 ILDR2 ILRUN ING1 INPP4A INPP5A INPP5F INPP5K INSIG2 INSR INTS15 IPO13 IRF7 IRF8 IRS2 ISL2 ITGA7 ITGB4 ITM2C ITPK1 ITPR1 JAG1 JAG2 JAM3
JMY KATNB1 KBTBD8 KCNA1 KCNC4 KCNG1 KCNH2 KCNH3 KCNJ18 KCNN1 KCTD17 KCTD5 KDELR2 KDM1B KDM4A KHDRBS3 KHK KIAA0319 KIAA0513 KIAA1191 KIAA1671 KIAA1958 KIDINS220 KIF1B KIF20B
KIF21B KIF3C KIF5C KIZ KLF15 KLF4 KLHDC10 KLHL25 KLHL26 KLHL8 KLK8 KLRC3 KREMEN1 KSR1 LARGE1 LARP1B LARP6 LCMT1 LDAF1 LDLRAD3 LGMN LIPH LMCD1 LMOD1 LMTK2
LOC112694756 LONP1 LONRF2 LPCAT1 LRBA LRP6 LRPPRC LRRC20 LRRC75A LRRC8B LTA4H LZTS1 LZTS3 MACO1 MAD1L1 MAFF MAFK MAML3 MAN1A1 MAN1A2 MAN1C1 MANF MAOA MAP1LC3B MAP1LC3B2
MAP1S MAP2K1 MAP2K3 MAP3K9 MAPK8IP1 MAPK8IP2 MAPKAPK2 MAPRE2 MAPRE3 MAPT MARCHF2 MARK4 MAST3 MAX MCAM MCF2L MCOLN1 MERTK METAP2 MFSD12 MFSD2A MGAT4A MGAT5 MICA MICAL2
MICB MICU1 MKNK1 MKNK2 MKRN1 MKRN2 MLEC MLF1 MMP13 MMP15 MMP17 MMP24 MN1 MOB2 MOCS1 MOSPD1 MOXD1 MPP2 MPP7 MPV17L2 MSX2 MT1X MTHFD2 MTMR3 MTRF1L
MUC3B MUCL3 MXD1 MXI1 MYO1D MYO5B MYO6 MYO7A MYO9A MYORG MYRF MYT1 MYZAP NANS NAPSA NATD1 NBEA NBPF1 NBPF3 NCALD NCEH1 NCK2 NCKIPSD NCOA3 NDRG1
NECAP1 NEDD4L NEDD9 NEK1 NEO1 NEURL1B NFASC NFIL3 NGEF NGFR NHERF1 NIBAN1 NID1 NIM1K NIPAL3 NKAIN1 NKD1 NKIRAS2 NKX3-1 NKX6-1 NMNAT2 NMRK1 NMUR2 NOA1 NOCT
NOMO1 NOPCHAP1 NOSIP NOTCH3 NOVA2 NPBWR2 NPLOC4 NPPC NPTX2 NPTXR NPY1R NR4A3 NR6A1 NRCAM NRGN NRXN2 NSG1 NT5C1A NTN1 NTRK3 NUP98 NXF1 NXPH3 NXPH4 OAF
OASL OAZ2 OLFM2 OLFML2A OLIG2 OPTN ORMDL3 OSBP OSBP2 OSBPL10 OSBPL2 OSBPL6 OSER1 OSGIN1 OSTF1 P4HA2 P4HB PABPC1 PACC1 PACSIN2 PAG1 PAGE4 PAIP2B PALM3 PARM1
PBX4 PBXIP1 PCBP3 PCDH1 PCDH7 PCDH9 PCDHAC1 PCK1 PCK2 PCNX2 PCSK5 PCYT1A PCYT1B PDE2A PDE9A PDGFRL PDIA3 PDIA4 PDK4 PDLIM3 PDPK1 PDRG1 PDXK PDXP PDZD7
PEA15 PEDS1 PEDS1-UBE2V1 PEG10 PELI1 PELI2 PELI3 PFKFB2 PFKFB3 PGM2L1 PGPEP1 PHETA1 PHGDH PHOSPHO1 PI4K2A PID1 PIERCE1 PIGH PIK3AP1 PIK3CB PIK3R3 PIM2 PINK1 PINX1 PIP4K2A
PITHD1 PITPNA PITPNC1 PITRM1 PKN1 PKNOX2 PKP2 PLA2G15 PLA2G4A PLA2G7 PLAG1 PLAT PLCD1 PLCD3 PLCG2 PLCH1 PLCXD2 PLEKHA8 PLEKHB2 PLEKHF1 PLEKHH2 PLEKHH3 PLEKHM1 PLEKHM3 PLEKHO2
PLK3 PLPPR2 PLS1 PMEL PNPLA2 PNPLA8 PODXL POLR1E PPARGC1A PPL PPM1E PPM1G PPM1J PPM1L PPP1R15A PPP2R2C PPP2R3A PPP2R5B PPP2R5D PPP3CA PPY PRAF2 PREX1 PRKCA PRKCG
PRKCSH PROC PROSER2 PRPH2 PRR20E PRSS55 PRUNE2 PRX PSD2 PSMD2 PSME4 PTGS1 PTPN1 PTPRH PTPRN PURG PUS3 PYGB PYGL RAB11FIP4 RAB24 RAB39A RAB3A RAB3B RAB3IP
RAB40B RABEP1 RABGAP1 RABGAP1L RAET1G RALGAPA2 RALGAPB RALGPS1 RALGPS2 RANBP9 RASA3 RASA4 RASGRP2 RASSF10 RASSF2 RASSF3 RASSF4 RB1CC1 RCAN1 RCBTB1 RCL1 RCOR1 REEP1 REEP2 REEP6
RELCH RELL2 REPS2 RETREG1 RETSAT RFPL4A RFX2 RGS10 RGS3 RGS9BP RHBDD2 RHEBL1 RHOB RHPN1 RHPN2 RIC1 RIMKLA RIMS3 RIOK3 RMC1 RMND5A RND1 RND2 RND3 RNF10
RNF122 RNF126 RNF144A RNF144B RNF157 RNF182 RNF187 RNF19B RNF20 RNF24 RNF41 ROGDI ROPN1L RPAIN RPAP3 RPP25 RPRD1A RPS6KA1 RPS6KA2 RRAGC RSPO1 RSPO2 RSU1 RTL5 RTN2
RTN3 RTN4R RUBCN S1PR1 S1PR3 SAMD14 SAMD5 SAMHD1 SAP18 SARS1 SBF1 SBK1 SBNO1 SCAMP2 SCAMP5 SCAP SCG2 SCN5A SCN9A SCPEP1 SDSL SEC11C SEC24B SECISBP2L SEL1L
SEL1L3 SELENOK SELENOS SEMA3F SEMA4D SEMA6A SEMA6B SEMA6C SENP5 SEPTIN3 SEPTIN4 SEPTIN6 SERINC2 SERPINE2 SERPINI1 SERTAD2 SESN2 SESN3 SETD3 SETX SFMBT2 SFRP1 SFTPA2 SGK1 SH3BGRL2
SH3GL2 SH3GLB2 SH3PXD2B SHF SHISA2 SHROOM2 SIAH2 SIRAL1 SIRT2 SKAP2 SKI SLAIN1 SLC12A2 SLC17A5 SLC17A7 SLC1A4 SLC1A5 SLC22A15 SLC22A23 SLC23A1 SLC25A21 SLC25A23 SLC25A30 SLC25A4 SLC25A42
SLC25A44 SLC27A1 SLC27A4 SLC29A2 SLC2A3 SLC2A4 SLC30A3 SLC30A4 SLC31A1 SLC35D4 SLC35E4 SLC38A1 SLC38A12 SLC38A3 SLC39A14 SLC41A2 SLC45A1 SLC45A4 SLC48A1 SLC4A11 SLC4A8 SLC60A1 SLC6A8 SLC7A2 SLC7A5
SLC8A2 SLC8B1 SLC9A1 SLC9A7 SLCO4A1 SLITRK4 SLU7 SMIM10L2B SMOX SMPD3 SMYD3 SNAP25 SNAP29 SNCB SND1 SNIP1 SNPH SNRNP48 SNX29 SOCS3 SOCS4 SOD2 SORBS1 SORL1 SORT1
SPAG9 SPATA2 SPATA2L SPIRE1 SPRING1 SPRY4 SPSB3 SPTAN1 SPTLC2 SPTSSB SPTY2D1 SRGAP2 SRGAP2B SRPK2 SRXN1 SSTR2 ST3GAL5 STAC2 STARD5 STARD8 STAU1 STC1 STIM1 STIMATE STK17A
STK24 STK32A STK38L STK4 STRBP STX11 STX3 STX5 STX6 STX7 STXBP1 STYK1 SUGT1 SULT4A1 SUN1 SUSD4 SV2A SYAP1 SYBU SYN1 SYNGR2 SYP SYPL2 SYT1 SYT12
SYT4 SYT5 SYT7 SYTL3 SYVN1 TAB3 TAC4 TACR1 TANGO2 TAOK3 TARS3 TBC1D20 TBC1D2B TBCCD1 TBCD TCP11L2 TDRKH TEAD1 TECR TENM1 TENT5B TENT5C TESK2 TEX2 TFDP2
TGFA TGFBR3 THEMIS2 THSD1 TIAM1 TIMP3 TLCD3B TLE2 TLE3 TM7SF2 TMC6 TMCC2 TMCC3 TMED8 TMEM130 TMEM145 TMEM151A TMEM184C TMEM198 TMEM221 TMEM255B TMEM38A TMEM41A TMEM63B TMEM63C
TMEM74 TMEM86A TMEM92 TMOD1 TMOD2 TNFRSF10B TNFRSF21 TNFSF9 TNKS TNS1 TOB1 TOM1 TOM1L2 TOR1AIP2 TOR1B TPBGL TPPP TPRG1L TPRN TPST2 TRAFD1 TRAPPC6B TRAPPC9 TRIB1 TRIB3
TRIM11 TRIM25 TRIM35 TRIM36 TRIM4 TRIM9 TRNP1 TSC22D1 TSC22D3 TSEN54 TSPAN12 TSPAN13 TSPAN33 TSPAN9 TTBK2 TTC1 TTC21B TTLL11 TUBA1A TUBB2A TUBB2B TUBB3 TUBB4A TUFT1 TXNDC11
TXNDC16 TXNIP TXNL4B TYW1 UAP1 UBA52 UBB UBC UBE2H UBR2 UBR3 UBXN1 UBXN7 UCHL1 UCP2 ULBP2 ULBP3 ULK4 UNC119 UNC13B UNC45A UNC5B UNC5D USB1 USP15
USP2 USP25 USP47 USP53 UST UVRAG VASH1 VAT1 VAT1L VCAN VCPIP1 VDAC2 VEZT VGLL3 VIM VMAC VMP1 VPS8 VRK3 VSIG10L VSIG2 VWA5A VWA5B2 WASF3 WBP2
WDCP WDR19 WDR26 WDR31 WDR47 WDR7 WDR91 WFS1 WHRN WIPI2 WNT6 WNT8B WNT9A WWC1 YKT6 YPEL2 YWHAG ZBTB42 ZBTB48 ZBTB7C ZCCHC12 ZCCHC17 ZCCHC24 ZCCHC7 ZDHHC11B
ZER1 ZFAND2A ZFP28 ZFP36 ZFYVE1 ZKSCAN5 ZMYND10 ZNF134 ZNF23 ZNF250 ZNF260 ZNF277 ZNF28 ZNF280A ZNF324 ZNF354A ZNF420 ZNF483 ZNF510 ZNF540 ZNF549 ZNF581 ZNF622 ZNF664 ZNF740
ZNF761 ZNF774 ZNF778 ZRANB1 ZSCAN32 ZSWIM5 ZSWIM6 ZXDC

Down-regulated or lower (1477):
FBXO5, SMAD1, PARP4, AKT1S1, PLEKHO1, ARFGAP2, ANLN, CLIP4, NPTX1, DZIP3, DNAJC22, GPR183, RMDN1, NIF3L1, ARFGEF1, IGFBP4, PTGFRN, P3H2, RANBP1, AKAP6, TRMT10A, ARSD, CCNA2, GLDN, TACR1,
TLCD3A, LUC7L2, SPNS1, TGIF1, TLE5, GABPB1, YAP1, BTBD6, NSMCE4A, SFMBT1, ZNF124, SH3TC2, CLN6, URGCP, WDR18, LRRN2, MCRS1, TMEM97, PMF1-BGLAP, AFG1L, ARID2, FMN1, PHF23, IPO9, NRP2,
GLB1, HMGXB4, TOMM6, RBM22, CNOT9, CFAP418, SYNC, CDCA5, NHLRC3, ITPA, TMEM185B, EIF2AK4, IL10RB, CHRAC1, KHDRBS1, ZBED5, GOLGA1, DLGAP5, HNRNPR, CD24, MRPL32, INTS2, SNRPE, HLA-DRB1, SLC35G1,
ZFP91, HFE, ERGIC2, PIGW, TPM1, PSRC1, IGFBP5, PTRH2, F3, ZFYVE19, AGL, EOGT, MRPL23, HEATR3, TYMS, BECN1, SPPL2A, NOP16, NIT2, NEK6, CSTF1, NINJ1, FDPS, IVNS1ABP, PALB2,
SMARCB1, DDX17, CKS1B, FEN1, TASOR, TRMU, SERF1A, APIP, ATF5, SMYD5, OAS1, TACO1, C1orf216, NONO, CDCA8, COG4, LARS2, NCAPH, VPS54, RNF103-CHMP3, AGK, DCBLD2, S100A6, RARB, ITPRID2,
SP100, ACBD6, PA2G4, RBMX, PHF11, SLC25A13, GNG5, TM9SF1, YWHAH, PSMD7, TARS2, PUF60, YJU2, KIF18A, NAIF1, TMEM80, GEN1, OXCT1, GALNT11, CASP1, COLEC10, LAMTOR4, G0S2, ZBTB38, MGA,
FCGR2A, PRNP, DPP3, COG8, ERAP1, COLEC12, C1QTNF6, LZTS2, PDS5A, ATP5MF, SIRPA, ZNF33A, NDUFC1, TEAD2, NRF1, CLN3, IL15RA, LARP7, SEPTIN8, NNMT, TMEM52B, MRPL40, HELLS, OAS2, ACVRL1,
TANGO6, B3GLCT, EIF2B5, DCBLD1, APEX1, TAX1BP3, IFIT5, WSB2, NRM, PRMT1, IQCJ-SCHIP1, ERCC6L, TOMM40L, GTSE1, TLR4, LYRM2, NDUFB2, TMEM248, SUV39H2, FLII, KCNE4, PRPF40A, COQ9, FZD7, ACAD9,
KCTD14, RBM23, KAT2A, IGF2BP3, POC1A, DNAJB12, PARP9, NCBP2, TMPRSS4, DHRS3, NEIL3, GBP1, SMARCD1, RFWD3, HNRNPAB, USP22, ESD, EMP3, GIMAP2, FSAF1, EYA4, RASGRP3, EXOSC8, SLC25A37, INTS6,
RHOBTB3, IFI44L, UNKL, NAB2, SLC20A1, HMGB3, TRMT5, KCNMA1, UNC50, TCEAL1, TCF7L2, SEPHS1, ADCY7, CSTF2T, EXOSC10, SMARCA1, GALNT5, EVA1A, MAGED2, ERI2, FZD2, COA4, BCL3, TROAP, MRPL20,
CEP43, HAUS1, TK2, POPDC3, SPG11, CDC25A, SUPT16H, DHX9, DNAAF5, N4BP2, CDC27, SERPINH1, COPG2, MASP1, NUDT15, HNRNPA2B1, TUBA1C, RGS20, UBE2T, IFI16, VPS33A, DRAM1, CLIC1, SDC1, AKT2,
AXL, HMGB2, CWC15, MIX23, KPNA2, SRSF6, BABAM2, NUBP2, GINS2, DENND6A, ADAT2, CTSC, CKAP4, SVBP, RBMS3, TGFB1I1, SF3B3, MAPK11, ZNF512, ZFY, RCN1, FCF1, RAD21, SLC12A8, HNRNPH3,
PPIF, LAMB4, FUNDC1, KIF4A, BLOC1S1, CEP41, C5orf15, CZIB, ARL16, PSMG3, GUCD1, PLPP4, SRSF7, WDR74, IRF2, MPDU1, DTD1, PTPRK, CENPL, PDE5A, NIPSNAP3A, TXN2, SLC16A14, DEPDC1, ZC3HC1,
NAGLU, ATL1, CDH11, UFL1, NSUN4, DAND5, RUFY2, EXOSC6, GPNMB, TMPO, DARS2, MTIF2, PPP2R1A, DELE1, MTA2, MSANTD3, TOMM40, DNAJC7, GPAT3, ZNF93, OTUB1, TSR3, LRRC8D, INTS3, AMPD3,
NUF2, KIF20B, UTP20, HUNK, AURKB, MRPS7, FOXF1, GTF3C2, MRPL16, FADS2, ATP5MC2, WDR33, DCAF8, FIRRM, TMEM11, UBA7, CPED1, WBP11, HNRNPA3, QTRT2, MGST1, SNRPB, ZWINT, DDX39A, PIGO,
UROD, MESD, B3GNT9, PHF19, OSBPL1A, CENPA, PFN1, XRCC1, AIFM2, ESPL1, ANGPTL2, IFI27L2, DNPH1, HEXA, GPX7, HDDC2, UBAP2L, TRIM65, SRSF10, TRAPPC1, ANGPT1, CAPZB, MATR3, CHST14, SLF2,
NAGA, PON2, CDK5RAP2, MASTL, ETS1, DEMA1, NELFCD, CEP192, UXT, TRMT112, L3MBTL2, KAT5, RBFOX2, M6PR, TCF12, TGOLN2, GSDMD, CBX5, TMEM138, TREX1, COIL, ZNF429, SYDE1, BRD7, GINS3,
GALNT15, VGLL4, DERA, UFC1, TMEM203, MCPH1, POLD1, CHCHD5, NUP155, EPM2AIP1, PHGDH, TMEM39A, PGAP3, BRIP1, PPP1R8, TRIM16, NYAP2, HMG20A, SSU72, AKR1B15, TIMM8B, CIAO2A, CENPK, ZNF33B, ZBTB1,
ALG13, FBXL19, GALE, C2CD5, PDHX, SNAPC5, CSTF2, CENPO, ADGRE5, MXD3, MED4, IFT81, NDUFS3, BARD1, HMGB1, KIF20A, TNFRSF14, ZNF76, PARP14, TMA7, HGSNAT, NUP85, MSL1, TIMELESS, MMP12,
PTPRA, CDCA4, IL7, SNRNP70, MLKL, KBTBD2, MTFR2, ZNF675, DBF4, BIN3, SEMA3A, CYP26B1, MARVELD1, URB2, INO80E, RCCD1, WDR45, SH3D19, SNRPD2, CDH6, GTF3C3, PKN3, SIL1, MUSK, SLC25A24,
HSD17B2, PLP2, DDX47, SENP6, C17orf75, DAZAP2, NPAS3, CD58, TSTD2, SAMD9L, KIF2C, TTC27, FAM216A, HYAL2, PSMC3, ARNT2, LHFPL6, LRRC17, NRP1, DARS1, ANTXR1, CHEK1, TRIP13, TMEM237, CTPS1,
BMAL2, APOL3, TMEM101, ANXA8L1, STX10, RBM7, IRF1, AGPAT3, PIP4K2B, HOXA10, B3GALT6, CYB561D2, BTN3A1, TRAF3IP2, TBX15, CDKAL1, FASN, PARP8, TRIM21, TRPC3, ZNF681, CXCL12, PPIH, IRF2BPL, SCARA3,
PGAP4, SEMA4C, ZNF383, SKA3, MTHFD1, CASD1, XPO1, CAV1, ABCC2, TMEM39B, PLK1, PPP5C, PLEKHJ1, GBE1, MTBP, APH1A, ITGB5, DDX56, ADORA2B, ATIC, MLH1, ANAPC7, DMAC1, FAABTP, TADA3,
MSH3, IRX1, PRRX1, KANK1, UBA5, DPYSL3, LIMD2, DDX60, RNASEH2B, NDC80, ADM, CTBP2, CERS2, POLA2, PBK, FBXO4, KCTD15, HERC4, BCCIP, SLC35B2, SPC25, GPANK1, SRSF1, UQCC1, HJURP,
RBBP4, FOXA1, DECR1, PMPCB, ARMC6, CSNK1D, CNDP2, KYNU, DGAT2, RAD51, PDE4B, C1S, MGST2, NUSAP1, KIF11, NME4, DIS3L, CYB561, ZNF85, CCDC102A, PTPN2, PSG4, ICE2, PAF1, CHTOP,
NDUFA6, COL5A2, PSMD11, CCNB1, CALM3, ADRA1D, B4GALT2, USP13, EIF5AL1, TMED1, PYM1, DCK, SPAG5, FOXRED1, ARTN, THOC1, FJX1, TM9SF4, DEK, TMEM126A, PSMA1, RAD51D, RBM4B, HERC6, ZFP64,
LTV1, STEAP2, BRD8, CENPQ, TAPBPL, ERH, TXNRD2, DUS3L, IL32, TP53I3, SMYD2, NEMP2, GTF2H3, SENP1, CCNB2, TLR3, RRM1, SLC12A7, HNRNPL, ZBED1, MTX1, E2F1, ZNF207, ADPGK, RNF220,
COA7, DHX35, TSR1, TMED7-TICAM2, APOBEC3C, ZNF428, NDUFV2, FKBP3, ANXA11, STRN3, PPIP5K2, APOBEC3D, DDX5, TRIOBP, FAM20C, ALPK1, C1RL, MYL6, MRPS18B, AAAS, DDX39B, CARD8, DIAPH3, RNASE3, PARP16,
TRNAU1AP, HIGD2A, PCDHGC3, USP24, IKBKE, FANCD2, TRIM22, DSE, HOXC13, PDS5B, PLOD2, PHF14, SUMO2, DDX59, TCEANC2, ERMARD, PSMA3, DDX23, TLK2, TUBB6, ATP5MC1, INTS14, DCAKD, RTL8B, CD33,
MIS18A, CUL4A, CXorf38, CKLF, TIAL1, OXLD1, CYB561A3, NR1H3, MCCC2, NUP50, CFLAR, RTL8A, DNA2, SELENOH, PBRM1, SYNDIG1, VPS25, CNTLN, RIN1, LYPLA2, TMSB4X, DNAJC14, MCM4, AMMECR1, MTLN,
SETMAR, NFE2L2, ELOVL6, MRTO4, PIGBOS1, IL27RA, PSMB9, LSM12, PTBP2, RBM39, STK11, STMN3, ZEB2, SPART, CYP27A1, RCC2, F2RL2, TMEM87A, ZNF507, NUP35, UBQLN2, USF2, RHNO1, DNTTIP1, BRIX1,
HECTD1, SLC47A2, AURKA, TSPAN17, CDC23, P3H4, NDUFS2, PBDC1, ALX4, TMEM51, PEX14, CHCHD1, ACSL5, TUBGCP3, CYREN, RHOBTB1, CTSS, MAP3K5, PLAC8, SMARCAL1, RCC1L, SRPRA, TXNDC15, TUBB, DKC1,
IPO8, TM2D1, PIGC, PSMB2, ATOH8, TDP1, GEMIN4, PLAU, HMGN2, UBE2L3, IMMT, DTX3L, RBBP8, U2AF1, EIF4E2, PAN3, RPS27L, GFER, SPIN4, RABEPK, NSMAF, BIRC5, PFDN6, IFIT3, RANGRF,
ALYREF, ELAC2, CXXC5, UQCC2, CAPRIN1, TPM4, UBE2C, PHETA2, LSM3, RFC4, NUP107, EVI2B, PPP2R3C, TRUB2, NASP, PLA2G4C, VCAM1, MPHOSPH9, NCSTN, LPAR1, SDHAF2, KLHL12, BCLAF1, CPSF7, EARS2,
LIN9, AKR1B10, ORAI3, SGO2, OLR1, COA6, PLEKHA2, LTBR, TPX2, YARS2, TEF, PIGU, EXOSC2, ID3, CDC25C, ITGBL1, DPM3, FUBP1, NME6, KIF15, HLA-F, FANCI, CDK15, DSN1, TMEM35B,
BRD9, PTPRG, CCN4, PRDX3, CDC26, BANF1, CLMP, SAMD11, HAUS8, SZRD1, ITGB3BP, LPXN, MTA3, RUNX2, TENT5A, LRRC41, NFKBIA, KIRREL1, BIRC3, TARBP2, S100PBP, ABRACL, BORA, SHPRH, E2F4,
HDGFL3, MSRA, HDGF, AMER1, GLMP, ERLIN1, ARSJ, LMNB1, TOMM7, ERAP2, HOXC4, PBLD, ZMYND11, ADCY8, FANCL, LSM8, H3C7, PRMT2, PGAP2, BCL7B, VIT, NMI, SLC16A9, PAK1IP1, MELK,
VPS52, COPS7A, IGFBP3, TAPBP, ZNF521, POLDIP3, NR2C2AP, PMEPA1, IFITM2, CLASP1, NCAPG, DEPDC1B, SSRP1, CIP2A, DCP1B, LAMTOR1, WDR76, HNRNPC, SNRPA, TRABD2A, ALDH3B1, TAF5L, ITGA8, HNRNPK, TIMM21,
ITM2C, YWHAE, TLK1, TACC3, BEX3, COL8A1, ANKRD44, GSTK1, SRSF5, MBNL3, STAG2, SMG8, RAN, POLE3, LSM7, RNF145, SHCBP1, NCAPD2, LEF1, DDB2, LOXL1, ABHD16A, MITD1, MRPL36, DHX15,
UBP1, MCM7, FAIM, PES1, FOXL2, PPP4R1, AJUBA, KEAP1, ADGRG2, CCDC59, GLMN, PCID2, GYPC, TTC14, SAYSD1, OVCA2, UBE2E3, HMMR, TMCO4, ZNF655, GTF2H5, CADM1, CNTNAP3, GBA1, CDK4,
ZNF395, NADK, CTNNB1, PRPF38B, SUSD1, RPN2, HLA-DPA1, ZKSCAN2, RPRD1B, GEMIN6, EFHD2, MRPL33, SNUPN, SET, PANK4, ASB5, ARF3, FLOT2, ANAPC13, FOXF2, NUTF2, PFN2, MRPL24, OCIAD1, WEE1,
APEX2, RAB1B, ACTR3, RRP36, APOL6, SEM1, SERPINA2, PCBD1, UBXN8, NDUFAF6, DOCK1, WNT5A, CHMP1A, CLEC1B, ZBTB14, LRIG3, FAAP24, TMEM158, CDC7, PLK4, SLC38A6, PCDH18, FBLIM1, PSMB8, VAMP5,
BHLHE40, PLAAT4, SCRN1, TIMCC, DRC8, KDELR1, SMIM26, NEDD4, TRPA1, NAT10, PPWD1, NOL12, RPL26L1, OLFML2B, MLLT11, SLC39A1, CDCA3, BCAR3, PTPN9, KPTN, TIMM17B, SLCO2B1, TMBIM4, TRIP6, PPP1R14B,
TNFRSF1A, DTYMK, DGLUCY, POLD3, CENPN, NEDD8, S100A13, NR2F1, CMTM3, IFI35, GBP4, MRPL15, PET100, CNRIP1, SNRPC, RBL2, ASPH, LYPD6B, FLT3LG, SLC2A4RG, PCNA, TMEM258, PPP1R11, VRK1, PREX2,
SMARCE1, RACGAP1, GBP2, MEPCE, SRSF4, ALDH16A1, FHIP2A, TMEM164, ZBED8, HSPA14, NNT, UNG, ATP5ME, COLGALT1, C11orf68, BANP, MACROH2A1, GFRA1, AIMP1, GINS1, CARD6, CCT3, HNRNPH1, ADI1, RPL22L1,
TBXAS1, H2BC5, NUP153, XPO4, SRSF8, XPO7, SLC43A3, TRMT2B, CCNI, ZFX, VPS35L, PTPRJ, EPC2, ASPM, PAGR1, CIART, FNDC3A, APOBEC3G, PSMB10, IL1R1, LHX8, PSME3IP1, MANEAL, GANC, NCAPG2,
TRIP12, TOPBP1, PSMD1, DDX3Y, ZNF362, GSAP, GTF2I, ARHGEF39, TOE1, ARAF, RAB33B, DAXX, WDR4, ANAPC5, PDCD7, DERPC, MCM9, S100A11, ZCCHC3, SRSF3, PCDHB9, C8orf82, PTGR3, UCK2, F2R,
NDUFS1, RCC1, TIA1, NDUFB4, CKAP2L, RBL1, MORF4L1, PARP2, SIX1, COMMD4, SPC24, AMIGO2, PATZ1, SHISA5, ALG14, JADE2, ALDH18A1, APOBEC3B, CCDC50, SF3B1, CCNE2, MPPED2, VRK2, ZNF32, N4BP2L2,
C1QTNF1, BUB1, EIF4A1, DNAJC11, TMEM44, EWSR1, ENSA, TMSB15C, TRPC1, UQCC5, E2F3, CHRM2, SIRT5, ABCE1, TOR3A, CDC25B, DGUOK, CASP4, ABHD17C, BTN3A2, ARHGAP11A, ZBTB2, NIP7, ANAPC16, TYW3,
TMEM87B, TNFSF12, MAGOHB, H2AC6, PABPN1, MRPL54, TGIF2, HERC3, MLH3, ENG, EYA1, HNRNPUL1, SNX5, MCM5, LYPD1, TFDP1, COL1A2, SFXN1, ZNF738, P3H3, DHFR, HSPE1, NDST1, HRNR, NT5C,
PRC1, HNRNPDL, ANP32B, KRTCAP2, GCNT2, MCM3, ZNF644, METTL4, PCBP1, SLC37A2, SRI, AIM2, TGFB2, MRPL41, STAP2, RAD23A, ERMAP, GPC6, SMARCAD1, PTBP1, SMARCC1, PTPN18, TMLHE, THOC7, FAM111A,
WNT5B, GMFG, MICOS13, AP1S1, ITGA4, PDCD5, RIOX2, SLC5A6, KIF23, STING1, PRORP, AOPEP, MTRF1, ZNF254, BUB3, BIRC2, LANCL2, THUMPD2, IL7R, ZCCHC8, SLC35D1, MX2, ITFG1, S100A10, KLHL42,
RDH11, NRBP1, ARCN1, FAM174C, IDH2, TCF25, MCOLN3, CAPN2, SCAF8, RIN2, KIFC1, ANP32A, RFTN1, PSMB5, PPIL1, VPS36, BUB1B, EFEMP2, PRSS23, NFKB1, PARN, NMT1, CRYBG1, RARRES1, NDUFA1,
CUL1, IFNGR2, JPT2, TNFRSF12A, CDK1, ZNF714, RBX1, KIF22, MED24, SETDB1, COX16, SLC2A1, THOC6, BCL2L12, OSGEPL1, TYSND1, TMEM43, MGME1, UNK, PAQR7, PRKAR1B, ST3GAL4, STAT5B, PM20D1, PHF5A,
BTN3A3, SPAG7, DCAF7, TSKU, CUL4B, BACC1, EXO1, SLC14A1, ARHGAP22, CNPY2, SNX12, SPDL1, B9D2, NUDT1, NR3C1, STMN1, LRFN4, DHRSX, DCTD, NAA15, SRSF2, PKNOX1, IGFBP7, DUT, QTGAL,
NFKBIE, TAF6L, EPC1, NTN4, RAB43, PCDHB16, ANAPC15, NOL11, LIMA1, U2AF2, POMGNT1, METTL1, P2RX6, MTFP1, NREP, EHBP1, TP53, IFRD2, PTPN12, DDX28, RRAD, SYNGAP1, DNLZ, TRIB2, GLT8D1,
NUCKS1, ELP6, YTHDF2, POGLUT3, ST20-MTHFS, ZNF747, GATA6, SMC4, ENY2, TUSC1, SLC16A6, ASPSCR1, CTSO, TARBP1, HNRNPF, UBE2R2, LYSMD2, SH2D4A, TAB2, CD2BP2, HSBP1L1, TTK, TDG, GTF3C6, RCBTB2,
HNRNPD, PRPF38A, TOP2A, DPEP3, MAPKAP1, MYD88, KIF14, CARD16, GOSR1, TNFRSF11B, CAPZA1, HDAC1, SUV39H1, AUP1, UBXN4, GTF2H2, APCDD1L, CCDC71, USP5, ZNF689, BUD13, SNRPG, FAM20B, PPP1R3E, ZBED11,
PITX1, ING4, XRCC4, CDCA7, GPX8, RBMXL1, RBMS1, PHLPP2, CTDSP2, SYNCRIP, UBTF, NLRX1, ID2, GTF2IRD2B, CBX3, MRPS21, ERLIN2, RBM12, ATAD2, SLC35G2, SLC25A15, TFPI, CDK2AP1, MTMR1, CDC20,
CTDSP1, RAD51AP1
